Crispra-Mediated Kcna1 Decreases Rodent GSE133554 1
Mus musculus, Enrichr library RNAseq Automatic GEO Signatures Mouse

Study: GSE133554
Set type: genes differentially expressed between conditions of a GEO RNA-seq study

Up-regulated or higher (250):
Arhgap32, Mamstr, Hoxc4, Neto2, Rpia, Dtl, Rps7-ps3, Lrrc17, Fnbp1l, Stmn1, Gpr88, Cinp, Elmo1, Zar1l, Kitl, Fam241b, Plcxd2, Trmt10a, Arhgap25, Fam3c, Spats2l, Rasgef1b, Fbxo5, Tox3, Guf1,
Tpbg, Nlk, Sfxn1, Arpp19, Hecw1, Txk, Prss22, St6gal2, Septin7, Far1, Polr3k, Snhg11, Armcx5, Slc30a3, Trub1, Trabd2b, Nol4, Kpna2, Eva1a, Vxn, Kcnk2, Arfrp1, Cpne5, Gm9945, Tada2a,
Gm4149, Dok5, Pdcd5-ps, Pabpn1, Med11, Mrpl50, Nog, E130114P18Rik, Pkig, Rtp3, Ext1, Gm45015, Abi3bp, Fam124a, Ankra2, Atf4, Otoa, Wsb1, Lair1, Phf19, Lzts1, Camk4, Pkib, Gm11960, Atp6ap1l,
Arv1, Rnf227, Foxp2, Mcmdc2, Lrrc4c, Agmat, Fam241a, Mif-ps, F3, Gpr85, Rhebl1, Nrarp, Tcf7l2, Smim18, Alas2, Kyat1, Birc5, Cyrib, Cckbr, Samd3, Iqcc, Myo1b, Gm3468, Pcdh18, Mapk12,
Cd200, Cops7b, Pdp1, Ptn, Tmsb10b, Rgs2, Hdgfl3, Cpeb2, Pak5, Nt5c3, Dll3, Fanca, Ndufaf6, Cdc42ep3, Otulinl, Zfp947, Cdh22, Hmgb3, Etv6, Abhd17b, Rep15, Cd6, Strbp, Crh, Cep70,
Yeats4, Tmie, Kcnv1, Sp5, Brip1, Tox, Ntm, Tmem116, Sema3a, Abhd10, Pcdh11x, Ccnyl1, Snhg16, Wnk3, P2ry12, Mef2c, Cnot7, Zfp433, Hrh1, Meis2, Zfp788, Gm10076, Krt12, Sh3gl3, Elavl2,
Rora, Tlcd1, Pomc, Tnnc1, Nwd2, Arpp21, Magi1, Arhgap10, Adcyap1, Txnrd2, Pigm, Tsc22d3, Ankrd34c, Atp2b4, Fzd2, Jrkl, Septin11, Rabl3, Ccdc80, Vip, Rasgef1c, Slbp, Ptgs1, Eif4ebp1, Syt4,
Pitpnm3, Ddah1, Dkkl1, Endou, Rgs4, Otof, Vti1b, Akap5, Hbb-bs, Grm8, Cdo1, Mgst2, Nyap2, Mtif2, Gm20768, Coa8, Pcdh7, GM10172, Cldn12, AC087559.2, Myl4, Mat2b, Opn3, Dpp10, Ccl27a,
Tbr1, Zbtb34, Ube2v2, Nlrp6, Atp6v1c2, Degs2, Gm20257, Dipk2a, Tgm3, Pask, Ergic2, Map3k5, Prss50, Tmco5a, Ythdc2, Hmgb2, Dnah7c, Dbpht2, Prkg2, Gm10118, Rnf11, Elavl4, Camk2n1, Qtman, Tfrc,
Zfp950, Pnpla1, Gm3002, Glra1, Snx4, Erich6, Pdlim3, Marcks, Rorb, Golga7b, Vmn1r58, Elapor2, Gm6710, Nrsn1, Tcap, Ttc14, BC029214, Syt16, A4galt, Gm10268, Negr1, Cspg5, Klf6, Hspb3, Fam149a

Down-regulated or lower (250):
Abhd15, Acaa2, Ace, Adamts17, Adamtsl3, Adamtsl4, Adgra3, Ak7, Ak8, Aldh1b1, Angptl2, Ap5b1, Arhgef16, Armh1, Arvcf, Atoh8, Bhmt, C1ql2, Ca14, Ca5b, Cab39l, Cabcoco1, Capza1-ps1, Ccdc13, Ccdc146,
Ccdc180, Ccnd3, Cd82, Cdc45, Cdca7l, Cdhr3, Cdhr4, Ceacam2, Cfap161, Cfap299, Chdh, Chst3, Cimap1b, Cimap3, Cimip5, Clec14a, Clic3, Cnnm2, Cog5, Col12a1, Col2a1, Col5a3, Col6a3, Col8a2, Copz2,
Cpne6, Cpq, Cpz, Crb2, Crocc2, Daw1, Dcst2, Ddr1, Dlx4, Dmrt3, Dnaaf3, Dnah10, Dnah2, Dnah6, Dnai2, Dnai3, Dnali1, Dock10, Dock5, Dop1b, Drc7, Edem2, Efhc1, Ehhadh, Lbp, Emilin2,
Eno4, Nbl1, Epn3, Ermp1, Fam117a, Fam216b, Fbln1, Fbln7, Fgd3, Fgf18, Fgfr1, Fmo5, Foxj1, Frmd4b, Fyco1, Gm10644, Gm11992, Gm28035, Gm8974, Gnb3, Gprc5c, Gstm2, Hfe, Homer3, Hpdl,
Hspb8, Hydin, Igf2, Igfbpl1, Il16, Insc, Iqcg, Iqub, Irs1, Islr, Itih2, Kcnc3, Kcne2, Kcng4, Kif19a, Kif27, Kif6, Krt18, Krt8, Lamb1, Lcor, Lhb, Lmx1a, Loxl1, Lrguk,
Lrrc1, Lrrc10b, Lrrc34, Lrrc43, Map3k15, Map3k4, Map6d1, Mb, Mcidas, Mdh1b, Mindy1, Mmp2, Morc2a, Mr1, Mxra8, Mycbpap, Myo5b, Myo7a, Myoc, Ncdn, Ndc80, Nfam1, Nkd2, Notch2, Nptx1,
Nt5dc2, Odad2, Olfml1, Omp, Ooep, Palm3, Parva, Pcdhac2, Pcdhga6, Pcolce, Pdgfd, Pdia4, Pet117, Pierce1, Pld6, Plod3, Pltp, Plxna1, Plxnb2, Pml, Popdc3, Prelp, Prss35, Prtg, Pwwp2b,
Rab11fip1, Rasd2, Rasl12, Raver2, Rcn3, Rd3, Ret, Rfx2, RP23-145I16.3, Runx2, S1pr5, Sall2, Scarf1, Scn7a, Scube3, Sema5a, Serinc2, Serpinb1b, Serpind1, Serpinf1, Sipa1l3, Slc15a4, Slc16a9, Slc19a1, Slc29a2,
Slc29a4, Slc2a12, Slc39a4, Slc45a3, Slc46a1, Slc4a5, Slc7a7, Slit1, Smad6, Smim5, Sntb1, Snx9, Sod3, Sox10, Sp1, Spag17, Spata18, Spef2, St6galnac3, Steap3, Stk10, Tbc1d2, Tbxa2r, Tceanc2, Tchp,
Tead1, Tgfbr3, Tgtp1, Thsd4, Tlcd3a, Tmem108, Tmem184a, Tnxb, Trp73, Tspan15, Tspan18, Ttc21a, Ttc39c, Ubtd1, Ubxn10, Vwa3b, Vwf, Wfikkn2, Wnt5b, Zdhhc6, Zfp185, Zfp282, Zfp474, Zswim5
